Organism: Homo sapiens
Source: Enrichr library LINCS L1000 Chem Pert
Set type: genes differentially expressed after treatment with a drug or compound
Resource: https://clue.io/

Up-regulated or higher (62):
ADAP1, ADCY2, ADCY9, AFF1, AGL, AHCYL2, ATXN2L, AURKA, BCAT1, BCKDHB, BCL6, BMAL1, BTBD3, BTF3P11, CCDC81, CCNC, CDKL3, CHML, CIB2, CMAS, COL9A3, COX5A, CRTC3, CRY2, CTRB2,
DICER1, DOCK2, EDA, EHD1, EMC8, EPHA3, GAS8-AS1, GJB5, GNL3L, HSPA1A, IFT81, IGFALS, IPPK, ITGA2B, KIF22, KRT84, LHCGR, LIMCH1, NR3C1, NRIP3, PHC1, PKLR, PLA2G2E, PRPF18, PSMA2,
PTPRC, REEP4, RPA1, RREB1, SASH3, SEC63, TGM1, WASHC3, WNT7A, WSB2, ZNF10, ZNF83

Down-regulated or lower (87):
- ADAM11 (ADAM metallopeptidase domain 11)
- ADAM22 (ADAM metallopeptidase domain 22)
- ADCK2 (aarF domain containing kinase 2)
- AICDA (activation induced cytidine deaminase)
- AK2 (adenylate kinase 2)
- AKR1B1 (aldo-keto reductase family 1 member B)
- AKT3 (AKT serine/threonine kinase 3)
- AMDHD2 (amidohydrolase domain containing 2)
- ANGPTL2 (angiopoietin like 2)
- ANXA11 (annexin A11)
- APBA1 (amyloid beta precursor protein binding family A member 1)
- APEH (acylaminoacyl-peptide hydrolase)
- ARHGAP25 (Rho GTPase activating protein 25)
- ARID5B (AT-rich interaction domain 5B)
- ARSL (arylsulfatase L)
- ATP5MJ (ATP synthase membrane subunit j)
- BBS9 (Bardet-Biedl syndrome 9)
- BUB1 (BUB1 mitotic checkpoint serine/threonine kinase)
- C11orf71 (chromosome 11 open reading frame 71)
- CAPNS1 (calpain small subunit 1)
- CARMIL1 (capping protein regulator and myosin 1 linker 1)
- CCDC59 (coiled-coil domain containing 59)
- CCND3 (cyclin D3)
- CD63 (CD63 molecule)
- CDH10 (cadherin 10)
- CHD7 (chromodomain helicase DNA binding protein 7)
- CLEC16A (C-type lectin domain containing 16A)
- COIL (coilin)
- COPS7B (COP9 signalosome subunit 7B)
- CORO1A (coronin 1A)
- CTF1 (cardiotrophin 1)
- CTTN (cortactin)
- CYP27B1 (cytochrome P450 family 27 subfamily B member 1)
- DDIT4 (DNA damage inducible transcript 4)
- DMAC2L (distal membrane arm assembly component 2 like)
- DSG2 (desmoglein 2)
- EDNRB (endothelin receptor type B)
- EIF2B1 (eukaryotic translation initiation factor 2B subunit alpha)
- ENY2 (ENY2 transcription and export complex 2 subunit)
- FBXL12 (F-box and leucine rich repeat protein 12)
- FBXO38 (F-box protein 38)
- FDFT1 (farnesyl-diphosphate farnesyltransferase 1)
- FKSG49 (hepatocellular carcinoma-associated antigen HCA25b)
- FOXC2 (forkhead box C2)
- FTCD (formimidoyltransferase cyclodeaminase)
- FTSJ1 (FtsJ RNA 2'-O-methyltransferase 1)
- GATA3 (GATA binding protein 3)
- GINS4 (GINS complex subunit 4)
- GJB1 (gap junction protein beta 1)
- GNA12 (G protein subunit alpha 12)
- GNAS (GNAS complex locus)
- GRM5 (glutamate metabotropic receptor 5)
- GTF3C5 (general transcription factor IIIC subunit 5)
- GYG2 (glycogenin 2)
- HLA-C (major histocompatibility complex, class I, C)
- HOMER2 (homer scaffold protein 2)
- HROB (homologous recombination factor with OB-fold)
- IGF2R (insulin like growth factor 2 receptor)
- IGSF9B (immunoglobulin superfamily member 9B)
- ITGB2 (integrin subunit beta 2)
- JMJD6 (jumonji domain containing 6, arginine demethylase and lysine hydroxylase)
- JPT2 (Jupiter microtubule associated homolog 2)
- KDM3A (lysine demethylase 3A)
- KHDC4 (KH domain containing 4, pre-mRNA splicing factor)
- KIF14 (kinesin family member 14)
- KIF5C (kinesin family member 5C)
- LIPA (lipase A, lysosomal acid type)
- LYRM1 (LYR motif containing 1)
- P4HTM (prolyl 4-hydroxylase, transmembrane)
- PFKL (phosphofructokinase, liver type)
- PHGDH (phosphoglycerate dehydrogenase)
- PRCP (prolylcarboxypeptidase)
- PSIP1 (PC4 and SRSF1 interacting protein 1)
- PTK2B (protein tyrosine kinase 2 beta)
- PTPN21 (protein tyrosine phosphatase non-receptor type 21)
- RAB3GAP1 (RAB3 GTPase activating protein catalytic subunit 1)
- RAC2 (Rac family small GTPase 2)
- RECK (reversion inducing cysteine rich protein with kazal motifs)
- SH3BP5 (SH3 domain binding protein 5)
- SMNDC1 (survival motor neuron domain containing 1)
- SORBS3 (sorbin and SH3 domain containing 3)
- STAT3 (signal transducer and activator of transcription 3)
- STAT5B (signal transducer and activator of transcription 5B)
- TLCD3A (TLC domain containing 3A)
- TRMT5 (tRNA methyltransferase 5)
- ZNF586 (zinc finger protein 586)
- ZSWIM1 (zinc finger SWIM-type containing 1)

Gene set: CPC014 HA1E 6H-s1205-10.0
